# BRD-M16762496_S1205_SKB_24.0_h_10.0_um

Organism: Homo sapiens
Source: Harmonizome dataset LINCS L1000 CMAP Signatures of Differentially Expressed Genes for Small Molecules
Set type: small molecule perturbation
Association: gene-small molecule associations by differential expression of gene following small molecule perturbation
Measurement: gene expression by L1000 assay

Increased expression (81):
- MFAP5 (microfibril associated protein 5)
- NEBL (nebulette)
- HSD17B6 (hydroxysteroid 17-beta dehydrogenase 6)
- FABP5 (fatty acid binding protein 5)
- CD52 (CD52 molecule)
- GLUL (glutamate-ammonia ligase)
- ADAMDEC1 (ADAM like decysin 1)
- CKB (creatine kinase B)
- CELSR1 (cadherin EGF LAG seven-pass G-type receptor 1)
- CADM1 (cell adhesion molecule 1)
- IL1RN (interleukin 1 receptor antagonist)
- CDH1 (cadherin 1)
- GPC3 (glypican 3)
- 1060P11.3
- FGFR3 (fibroblast growth factor receptor 3)
- C3 (complement C3)
- ADH1B (alcohol dehydrogenase 1B (class I), beta polypeptide)
- ANOS1 (anosmin 1)
- FGFBP1 (fibroblast growth factor binding protein 1)
- IFITM1 (interferon induced transmembrane protein 1)
- TUSC3 (tumor suppressor candidate 3)
- COL4A5 (collagen type IV alpha 5 chain)
- BMP2 (bone morphogenetic protein 2)
- MSX1 (msh homeobox 1)
- CLU (clusterin)
- ST14 (ST14 transmembrane serine protease matriptase)
- SCARB2 (scavenger receptor class B member 2)
- EGFL6 (EGF like domain multiple 6)
- CA12 (carbonic anhydrase 12)
- SERPING1 (serpin family G member 1)
- FABP4 (fatty acid binding protein 4)
- PRKCB (protein kinase C beta)
- TBXA2R (thromboxane A2 receptor)
- F11R (F11 receptor)
- KRT18 (keratin 18)
- SLC16A1 (solute carrier family 16 member 1)
- CD24 (CD24 molecule)
- GUCY1A1 (guanylate cyclase 1 soluble subunit alpha 1)
- SERPINA1 (serpin family A member 1)
- MMP9 (matrix metallopeptidase 9)
- CTSZ (cathepsin Z)
- MMP12 (matrix metallopeptidase 12)
- LYZ (lysozyme)
- GRIA2 (glutamate ionotropic receptor AMPA type subunit 2)
- LTBP1 (latent transforming growth factor beta binding protein 1)
- ENPP2 (ectonucleotide pyrophosphatase/phosphodiesterase 2)
- CPA3 (carboxypeptidase A3)
- ROBO1 (roundabout guidance receptor 1)
- KLF9 (KLF transcription factor 9)
- SOX11 (SRY-box transcription factor 11)
- EXPH5 (exophilin 5)
- RGS10 (regulator of G protein signaling 10)
- PTGS1 (prostaglandin-endoperoxide synthase 1)
- SCG2 (secretogranin II)
- LRRC17 (leucine rich repeat containing 17)
- MAOA (monoamine oxidase A)
- MEIS1 (Meis homeobox 1)
- GALNT12 (polypeptide N-acetylgalactosaminyltransferase 12)
- MN1 (MN1 proto-oncogene, transcriptional regulator)
- PCSK6 (proprotein convertase subtilisin/kexin type 6)
- LOC100505650
- FRZB (frizzled related protein)
- SELENOP (selenoprotein P)
- H1-2 (H1.2 linker histone, cluster member)
- SCG5 (secretogranin V)
- ANPEP (alanyl aminopeptidase, membrane)
- PLA2G7 (phospholipase A2 group VII)
- ADD3 (adducin 3)
- CXCL11 (C-X-C motif chemokine ligand 11)
- AQP1 (aquaporin 1 (Colton blood group))
- COL4A6 (collagen type IV alpha 6 chain)
- RGS5 (regulator of G protein signaling 5)
- WT1 (WT1 transcription factor)
- SPARCL1 (SPARC like 1)
- SLC35A3 (solute carrier family 35 member A3)
- MYCN (MYCN proto-oncogene, bHLH transcription factor)
- TCL1A (TCL1 family AKT coactivator A)
- NGRN (neugrin, neurite outgrowth associated)
- HHEX (hematopoietically expressed homeobox)
- ZNF91 (zinc finger protein 91)
- VSNL1 (visinin like 1)

Decreased expression (119):
ADAMTS1, ADO, AKR1B1, ANXA5, ANXA6, APOD, ARFIP2, ARHGAP29, ARHGEF2, ARMCX6, ASCC3, ATF4, ATF5, ATG3, BIN1, BLCAP, CALML5, CAVIN3, CDC25B, CDK4, CDKN1A, CDKN1B, CLTC, CPNE1, CRK,
CSRP1, CX3CR1, DDIT4, DKK1, DNAJA1, DNAJB1, DUSP4, EIF2S2, EIF6, EPS8, ERBB2, FXR1, G3BP1, GARS1, GDF15, GLRX, GRWD1, GSS, HEATR1, HERPUD1, HMOX1, HOXA10, HSPH1, IER2, JMJD6,
KLF2, KLK5, KLK6, KRT7, LASP1, LAT2, LMNA, MACF1, MAGED1, MAP1B, MARCKS, MARCKSL1, MBNL2, MCL1, MEIS3P1, MID1IP1, MRPS16, MYBPC1, NOP56, NQO1, NSFL1C, NXN, OXTR, PANK2, PCNA,
PDGFA, PELO, PIR, PLAAT3, PLSCR3, POPDC3, PPP2R3C, PSMB8, PTX3, PUF60, RCN1, RGS2, RNMT, RPS27L, RRAS2, SACM1L, SCAND1, SERPINB6, SLC16A3, SLC7A1, SLC7A11, SNRPB2, SNRPE, SPATA20, SQSTM1,
SREBF1, SUCO, TARS1, TCN1, TFE3, TIPARP, TNFRSF10B, TP53, TRAM2, TRIM8, TXLNA, TXNRD1, TYMS, UCHL1, USP22, VCAN, VCP, XPO1, YWHAE
